RPS24 OE human GSE9951 sample 1577
Homo sapiens, Enrichr library Gene Perturbations from GEO

Study: GSE9951
Set type: genes differentially expressed after knockdown, knockout, mutation or overexpression of the named gene
Resource: http://www.ncbi.nlm.nih.gov/geo/

Up-regulated or higher (277):
PHIP, EIF2A, ZNF280C, NADK2, LOC100507455, DLGAP5, PTPRG, LY75, IFI16, TTK, ERCC5, LIMS3-LOC440895, GAS2L3, XPC, PTGR2, ASPM, MLLT11, CXCL10, CEP44, CENPE, CSTF3, MAML2, LOC100506076, AMN1, ZNF700,
KIF20A, METTL18, GCLM, PFAS, DNER, NOP58, CKAP2, LOC283357, PITPNA-AS1, SPC24, HSD17B6, SMAD7, MIR646HG, NCAPG, PHACTR3, GPX8, CCNA2, MIR21, HNRNPU, IFIT3, CNRIP1, PAXIP1-DT, NDC80, ARHGAP12, NEIL3,
DEK, POLI, GEN1, NCKAP5, TMEFF2, RLN2, IRAK1BP1, PRKXP1, IFT74, CEP55, STIL, TCAM1P, TRMT1L, MTERF2, ERCC6L, EPS8, CCNB1, SGO2, BCLAF1, SLC16A14, HERC5, PCMTD1, WBP4, LOC100506948, USP9Y,
AMIGO2, GOLGA6L5P, FKTN, G2E3, MND1, DEPDC1B, RASA1, TOPBP1, LOC100288693, GOLGA8H, PPWD1, CROT, DEPDC7, TSLIG3B, DUSP5P1, ANLN, JMY, LOC100506935, SLITRK6, LOC100505971, ZNF826P, TMEM69, RUMY4, ZNF165, CENPK,
PLS1, HSPBAP1, TBC1D31, RACGAP1, RAD51AP1, SPC25, TRIM59, VMP1, MNS1, NUAK1, ZFP62, CEP192, C5orf34, CMSS1, CLDN11, BUB1B, CDK1, ZNF439, AGPS, KIF11, CIP2A, DEMA1, PPM1B, RB1CC1, IFIT2,
ARRDC4, ANKRA2, ZNF43, AMY2B, ACYP1, CKAP2L, NANOG, RIGI, FZD10, KIF4A, DENND4A, SACK1D, SLC46A3, CEP43, LINC01003, PNRC1, DEPDC1, CXCL11, RAD51L3-RFFL, HMMR, MT-ND6, LOC100506828, CCDST, ATG4C, LOC100506718,
ETAA1, GLMN, ADGRL4, DDIAS, HAUS3, LOC100505946, KIF20B, ZNF260, LOC729218, MELK, LOC100510093, LOC100509558, SLFN12, PABIR2, LOC729570, ARHGAP18, LOC730101, ZMYM1, SLITRK5, CRYBG1, PNMA8A, GIMAP2, PIBF1, FANCL, LOC729839,
KIF18A, SLC6A15, PRIM1, RGPD8, LOC653602, EID2, LOC100507619, GBP3, PTPRZ1, WDHD1, MASTL, LOC439911, LOC100507773, CENPC, IFI44, LOC100289230, NAE1, KLHL13, LAMB1, NUSAP1, FAM117A, C14orf39, MGME1, CFAP263, KIF18B,
HELZ, BLM, GPSM2, ZNF404, NEURL1B, GABPB2, SASS6, FILIP1L, PSRC1, ATAD5, FLRT2, GCA, LOC100507328, KIF15, HEATR5A, CCNG1, LRIG3, ZNF682, KIF14, IRS1, PLK4, RNF44, MT1M, FRK, SEPSECS,
LOC285835, DDX60, E2F8, NUF2, SPAG5, PAN3, INTU, EOGT, PBK, NMRAL2P, STRIP2, LOC440434, SYNE3, EFCAB7, BBS10, CENPU, ZNF204P, OIP5, MAP4K3, PLA2G4A, IFIT1, KIAA1143, MPLKIP, MATCAP2, COMMD8,
NUP107, SLC38A2, HYLS1, ATOSA, OMA1, LOC100288092, SMC2, TOP2B, CENPF, TRIM6, IFT88, INPP4B, LOC100505956, ARHGAP11A, ATR, TTC32, CDC7, PMAIP1, TBC1D15, CENATAC, ZBED8, ASF1A, EHHADH, AOX1, INTS2,
OVOS2P, TBK1

Down-regulated or lower (322):
ABT1, ACSF2, ACTB, ACTBP9, ACTG1, ACTN1, ACTN4, ADAMTS1, ADM, AJAP1, AKAP12, AKR1B10, ALDH2, ALYREF, AP2M1, APCDD1L, APOBEC3B, ARF5, ASNS, ASS1, ATG101, ATP6V0D1, AXL, BACC1, BCAP31,
BCL2A1, BLVRB, BMP2, BRI3BP, BSG, BST2, C12orf43, C12orf57, C1orf74, C1R, C3, CAPG, CCDC74B, CCDC80, CCL20, CD24, CDA, CDC37, CDH3, CEMIP2, CFL1, CHMP2A, CHST2, CLIC3, CLIP2,
CLMP, COL4A2, CORO1C, COXFA4L3, CRABP2, CREB3, CRIP1, CRIP2, CRYAB, CSRP1, CTHRC1, CTSA, CTSD, CTSH, CXCL16, CXCL3, CYP20A1, CYP24A1, CYS1, DAW1, DHCR24, DIRAS3, DMKN, DNAJB9, DUSP4,
DUSP5, EDF1, EGR3, EIF3G, ELOVL1, EMBP1, ENO1, EPPK1, ERG28, EVA1C, FADS3, FAM167A, FBLN5, FBXO25, FLII, FLJ44896, FLNA, FLNB, FLNC, FOS, FOSL1, FST, FTH1, FTL, FUOM,
FXYD3, G0S2, GABARAP, GALNT6, GAS6, GBP1, GFOD1, GLIPR1, GPAT3, GPR137B, GPRC5A, GPX1, GPX3, GPX4, GSTP1, H19, HADHA, HLA-B, HLA-E, HOMER2, HPCAL1, HS3ST2, HSP90AB1, HSPA1B, HSPA5,
HSPA8, HSPB1, HYAL2, HYOU1, ID1, IFITM1, IGFBP3, IGFL1, IL13RA2, IL1B, IL24, IL32, ILK, IMPA2, INPP1, ISG15, ISG20, ITGA3, ITPRIP, JUP, KANK4, KCNK6, KRT15, KRT16, KRT17,
KRT34, KRT6B, KRT75, KRT8, KRT80, LAD1, LAMB3, LIF, LINC01133, LIPG, LOC100507642, LOX, LPCAT1, LYPD3, MAEA, MAMLD1, MANF, MAP2K3, MARS2, MAT2A, MATN2, MDK, MFAP2, MFSD12, MGLL,
MIR22HG, MLF2, MMP3, MRPL54, MSN, MXRA5, MYADM, MYDGF, MYH9, MYL7, MYL9, NAGK, NDRG1, NDUFA13, NEFH, NELFE, NFKB1, NIP7, NOP56, NPTX1, NSG1, NTAN1, NUPR1, ODC1, OLFML2A,
P4HB, PAQR5, PARP12, PCDH7, PCK2, PHGDH, PLAT, PLOD2, PLP2, PLPP3, PNP, PODXL, POLR2E, POMZP3, PORCN, POTEKP, PPIB, PPIF, PPL, PPP1CA, PPP1R14C, PRCC, PRDX5, PSAP, PSAT1,
PSMB9, PSMC3, PSME1, PTGS1, PXDN, RALY, RBM4, RGS2, RHCG, RHOC, RHOD, RPL10L, RPL18AP3, RPL29, RPL8, RPLP0, RPS14P3, RRAS, RYR1, S100P, SAA2, SDC1, SDC4, SDCBP2, SDF2L1,
SELENOM, SELENOS, SELENOW, SERPINB2, SERPINB7, SERPINE1, SERPINH1, SETP4, SH3BGRL3, SHMT2, SIRT7, SLC1A5, SLC25A1, SLC3A2, SLC41A2, SLC44A2, SLC44A3, SLC7A5, SLPI, SNURF, SPHK1, SSR2, ST6GALNAC2, STIP1, STT3A,
SYNC, TAGLN, TAGLN2, TENM2, THBD, TIMP1, TIMP2, TIMP3, TMED2, TMEM158, TMEM200A, TMEM40, TNFRSF12A, TNNT1, TP53I3, TP53INP2, TPD52L2, TPM1, TPM4, TRAPPC6A, TRIM27, TSTD1, TUBA1A, TUBB2A, TUBB3,
TWIST2, UBE2L6, UBE2S, UGT1A10, UGT1A8, ULBP2, UPP1, UTP4, VAMP3, VAMP8, VASP, VKORC1, VMA22, WARS1, YIPF5, ZBTB6, ZFYVE21, ZNF185, ZNF593, ZNHIT1, ZP3, ZYX
